BRD-A81541225_-666_SW620_6.0_h_10.0_um
Homo sapiens, Harmonizome dataset LINCS L1000 CMAP Signatures of Differentially Expressed Genes for Small Molecules

Set type: small molecule perturbation
Association: gene-small molecule associations by differential expression of gene following small molecule perturbation
Measurement: gene expression by L1000 assay

Increased expression (142):
- VCAN (versican)
- DSP (desmoplakin)
- SFN (stratifin)
- ITGBL1 (integrin subunit beta like 1)
- PHLDA2 (pleckstrin homology like domain family A member 2)
- TNFRSF12A (TNF receptor superfamily member 12A)
- THBS1 (thrombospondin 1)
- ZNF395 (zinc finger protein 395)
- SLC7A5 (solute carrier family 7 member 5)
- HBEGF (heparin binding EGF like growth factor)
- FABP4 (fatty acid binding protein 4)
- TUFT1 (tuftelin 1)
- KLF6 (KLF transcription factor 6)
- F2RL1 (F2R like trypsin receptor 1)
- EMP1 (epithelial membrane protein 1)
- STC2 (stanniocalcin 2)
- PSAT1 (phosphoserine aminotransferase 1)
- ALDH1A3 (aldehyde dehydrogenase 1 family member A3)
- PER1 (period circadian regulator 1)
- UPP1 (uridine phosphorylase 1)
- PTHLH (parathyroid hormone like hormone)
- FST (follistatin)
- FOSL1 (FOS like 1, AP-1 transcription factor subunit)
- MAFF (MAF bZIP transcription factor F)
- DDIT4 (DNA damage inducible transcript 4)
- SIK1 (salt inducible kinase 1)
- GARS1 (glycyl-tRNA synthetase 1)
- CDKN1B (cyclin dependent kinase inhibitor 1B)
- GEM (GTP binding protein overexpressed in skeletal muscle)
- VTCN1 (V-set domain containing T cell activation inhibitor 1)
- ENAH (ENAH actin regulator)
- KRT6A (keratin 6A)
- PRSS3 (serine protease 3)
- CYP1B1 (cytochrome P450 family 1 subfamily B member 1)
- GSE1 (Gse1 coiled-coil protein)
- H1-0 (H1.0 linker histone)
- PDE4C (phosphodiesterase 4C)
- TIPARP (TCDD inducible poly(ADP-ribose) polymerase)
- EREG (epiregulin)
- KLF9 (KLF transcription factor 9)
- PHLDA1 (pleckstrin homology like domain family A member 1)
- INHBA (inhibin subunit beta A)
- DDIT3 (DNA damage inducible transcript 3)
- INHBE (inhibin subunit beta E)
- AREG (amphiregulin)
- POPDC3 (popeye domain cAMP effector 3)
- EGR1 (early growth response 1)
- LAMB3 (laminin subunit beta 3)
- SPRR1A (small proline rich protein 1A)
- CCN1 (cellular communication network factor 1)
- SHB (SH2 domain containing adaptor protein B)
- KRT6B (keratin 6B)
- CHAC1 (ChaC glutathione specific gamma-glutamylcyclotransferase 1)
- CEBPB (CCAAT enhancer binding protein beta)
- MICAL2 (microtubule associated monooxygenase, calponin and LIM domain containing 2)
- DUSP1 (dual specificity phosphatase 1)
- EGR3 (early growth response 3)
- KRT14 (keratin 14)
- ETS2 (ETS proto-oncogene 2, transcription factor)
- CD52 (CD52 molecule)
- JUNB (JunB proto-oncogene, AP-1 transcription factor subunit)
- SERPINE1 (serpin family E member 1)
- SLC3A2 (solute carrier family 3 member 2)
- XBP1 (X-box binding protein 1)
- JMJD1C (jumonji domain containing 1C)
- TUBB2A (tubulin beta 2A class IIa)
- TRIB3 (tribbles pseudokinase 3)
- TARS1 (threonyl-tRNA synthetase 1)
- VEGFA (vascular endothelial growth factor A)
- RIOK3 (RIO kinase 3)
- IL1A (interleukin 1 alpha)
- ISG15 (ISG15 ubiquitin like modifier)
- IGF1R (insulin like growth factor 1 receptor)
- COL11A1 (collagen type XI alpha 1 chain)
- FHL2 (four and a half LIM domains 2)
- ASNS (asparagine synthetase (glutamine-hydrolyzing))
- CLDN3 (claudin 3)
- PMAIP1 (phorbol-12-myristate-13-acetate-induced protein 1)
- S100P (S100 calcium binding protein P)
- CORO1A (coronin 1A)
- SNX7 (sorting nexin 7)
- SERPINB5 (serpin family B member 5)
- SPINK1 (serine peptidase inhibitor Kazal type 1)
- CARS1 (cysteinyl-tRNA synthetase 1)
- 1060P11.3
- SLC38A1 (solute carrier family 38 member 1)
- GUSBP3 (GUSB pseudogene 3)
- PLAU (plasminogen activator, urokinase)
- ATF3 (activating transcription factor 3)
- LRRFIP1 (LRR binding FLII interacting protein 1)
- JUN (Jun proto-oncogene, AP-1 transcription factor subunit)
- SDC1 (syndecan 1)
- COMP (cartilage oligomeric matrix protein)
- LRRC15 (leucine rich repeat containing 15)
- NR4A1 (nuclear receptor subfamily 4 group A member 1)
- TAF1D (TATA-box binding protein associated factor, RNA polymerase I subunit D)
- RABGGTB (Rab geranylgeranyltransferase subunit beta)
- EZR (ezrin)
- IFRD1 (interferon related developmental regulator 1)
- CLDN4 (claudin 4)
- NEAT1 (nuclear paraspeckle assembly transcript 1)
- SPRR1B (small proline rich protein 1B)
- RYBP (RING1 and YY1 binding protein)
- GDF15 (growth differentiation factor 15)
- CD55 (CD55 molecule (Cromer blood group))
- JUP (junction plakoglobin)
- KRT18 (keratin 18)
- CCNL1 (cyclin L1)
- IER2 (immediate early response 2)
- KLF4 (KLF transcription factor 4)
- S100A7 (S100 calcium binding protein A7)
- FOS (Fos proto-oncogene, AP-1 transcription factor subunit)
- KRT17 (keratin 17)
- S100A14 (S100 calcium binding protein A14)
- DUSP4 (dual specificity phosphatase 4)
- NFIL3 (nuclear factor, interleukin 3 regulated)
- RND3 (Rho family GTPase 3)
- DDX21 (DExD-box helicase 21)
- ECM1 (extracellular matrix protein 1)
- PELI1 (pellino E3 ubiquitin protein ligase 1)
- DUSP5 (dual specificity phosphatase 5)
- CD24 (CD24 molecule)
- PTBP2 (polypyrimidine tract binding protein 2)
- ZFP36L2 (ZFP36 like 2 zinc finger CCCH-type)
- HERPUD1 (homocysteine inducible ER protein with ubiquitin like domain 1)
- BHLHE40 (basic helix-loop-helix family member e40)
- ATF4 (activating transcription factor 4)
- KLK5 (kallikrein related peptidase 5)
- ZFP36 (ZFP36 zinc finger CCCH-type)
- GADD45B (growth arrest and DNA damage inducible beta)
- SARS1 (seryl-tRNA synthetase 1)
- THBS2 (thrombospondin 2)
- ARHGEF2 (Rho/Rac guanine nucleotide exchange factor 2)
- CLIC4 (CLIC family member 4)
- PPARG (peroxisome proliferator activated receptor gamma)
- LDLR (low density lipoprotein receptor)
- ZNF451 (zinc finger protein 451)
- IER3 (immediate early response 3)
- F3 (coagulation factor III, tissue factor)
- MCL1 (MCL1 apoptosis regulator, BCL2 family member)
- GADD45A (growth arrest and DNA damage inducible alpha)
- PXDN (peroxidasin)

Decreased expression (60):
AGT, ALDH1A1, ATP6V0E2, AURKA, B3GNT1, BACE2, BIRC5, BMP4, CCNA2, CCNF, CDC25A, CDCA4, CLU, CTPS1, DNAJB1, GLUL, GNAL, GNAS, GYG1, HEY1, HOXC10, HSPA1A, HSPA8, ITGAE, KCNJ16,
LAGE3, LAPTM4B, MAOB, MARCKSL1, MDFIC, ME1, MLEC, NELL2, NME4, OLFM1, PCOLCE2, PIR, PLK1, PRDX4, PTDSS1, RAP2C, SCARA3, SLC39A8, SLC46A3, SLC47A1, SOX2, TBC1D4, TENT5A, TFPI, TGFBR2,
TGM2, TM9SF2, TMEM243, TPPP3, TRAM1, TRD, TRIL, TYROBP, WFS1, YTHDF1
